Organism: Homo sapiens
Source: Harmonizome dataset CMAP Signatures of Differentially Expressed Genes for Small Molecules
Set type: small molecule perturbation
Association: gene-small molecule associations by differential expression of gene following small molecule perturbation
Measurement: gene expression by microarray

Increased expression (100):
- MMP1 (matrix metallopeptidase 1)
- EFNB2 (ephrin B2)
- RAI2 (retinoic acid induced 2)
- RND1 (Rho family GTPase 1)
- SERPINI1 (serpin family I member 1)
- IL1RAP (interleukin 1 receptor accessory protein)
- DDIT4 (DNA damage inducible transcript 4)
- TUFT1 (tuftelin 1)
- BMAL1 (basic helix-loop-helix ARNT like 1)
- CFAP69 (cilia and flagella associated protein 69)
- MAK (male germ cell associated kinase)
- TMEM47 (transmembrane protein 47)
- BAIAP2 (BAR/IMD domain containing adaptor protein 2)
- GTF2B (general transcription factor IIB)
- MERTK (MER proto-oncogene, tyrosine kinase)
- HOXA1 (homeobox A1)
- FABP4 (fatty acid binding protein 4)
- MYBL1 (MYB proto-oncogene like 1)
- NEDD4L (NEDD4 like E3 ubiquitin protein ligase)
- EIF5A2 (eukaryotic translation initiation factor 5A2)
- PRKAR2B (protein kinase cAMP-dependent type II regulatory subunit beta)
- SYNE3 (spectrin repeat containing nuclear envelope family member 3)
- LTB4R (leukotriene B4 receptor)
- AVPI1 (arginine vasopressin induced 1)
- AQP3 (aquaporin 3 (Gill blood group))
- TUBB2B (tubulin beta 2B class IIb)
- MLLT3 (MLLT3 super elongation complex subunit)
- ENOX1 (ecto-NOX disulfide-thiol exchanger 1)
- IL11 (interleukin 11)
- LINC00312 (long independently transcribed non-coding RNA 312)
- NR4A1 (nuclear receptor subfamily 4 group A member 1)
- MAP2 (microtubule associated protein 2)
- KCNH2 (potassium voltage-gated channel subfamily H member 2)
- KCNJ2 (potassium inwardly rectifying channel subfamily J member 2)
- NHERF1 (NHERF family PDZ scaffold protein 1)
- DNAJB1 (DnaJ heat shock protein family (Hsp40) member B1)
- ADRB2 (adrenoceptor beta 2)
- EGR2 (early growth response 2)
- ITGA7 (integrin subunit alpha 7)
- DENND3 (DENN domain containing 3)
- ASMTL (acetylserotonin O-methyltransferase like)
- ABAT (4-aminobutyrate aminotransferase)
- CPM (carboxypeptidase M)
- STAT4 (signal transducer and activator of transcription 4)
- ATP7A (ATPase copper transporting alpha)
- ABTB2 (ankyrin repeat and BTB domain containing 2)
- PELI2 (pellino E3 ubiquitin protein ligase family member 2)
- ARG2 (arginase 2)
- ZFP36 (ZFP36 zinc finger CCCH-type)
- TAOK3 (TAO kinase 3)
- DLX2 (distal-less homeobox 2)
- CDKN1A (cyclin dependent kinase inhibitor 1A)
- GADD45B (growth arrest and DNA damage inducible beta)
- RAB11FIP1 (RAB11 family interacting protein 1)
- CCN2 (cellular communication network factor 2)
- KIF5C (kinesin family member 5C)
- OASL (2'-5'-oligoadenylate synthetase like)
- PDE4DIP (phosphodiesterase 4D interacting protein)
- CRISPLD2 (cysteine rich secretory protein LCCL domain containing 2)
- AGTR1 (angiotensin II receptor type 1)
- RGL1 (ral guanine nucleotide dissociation stimulator like 1)
- DNMT3B (DNA methyltransferase 3 beta)
- ABCG1 (ATP binding cassette subfamily G member 1)
- STC1 (stanniocalcin 1)
- RGCC (regulator of cell cycle)
- PTGER4 (prostaglandin E receptor 4)
- NPC1 (NPC intracellular cholesterol transporter 1)
- NEU1 (neuraminidase 1)
- SYT1 (synaptotagmin 1)
- SLC30A3 (solute carrier family 30 member 3)
- DNAJC6 (DnaJ heat shock protein family (Hsp40) member C6)
- LMCD1 (LIM and cysteine rich domains 1)
- STK17B (serine/threonine kinase 17b)
- SH3GL3 (SH3 domain containing GRB2 like 3, endophilin A3)
- ANGPTL4 (angiopoietin like 4)
- GPRC5A (G protein-coupled receptor class C group 5 member A)
- VWA5A (von Willebrand factor A domain containing 5A)
- GMPR (guanosine monophosphate reductase)
- IRF6 (interferon regulatory factor 6)
- DNAJC12 (DnaJ heat shock protein family (Hsp40) member C12)
- CTH (cystathionine gamma-lyase)
- FOS (Fos proto-oncogene, AP-1 transcription factor subunit)
- LIFR (LIF receptor subunit alpha)
- NEAT1 (nuclear paraspeckle assembly transcript 1)
- MAP3K13 (mitogen-activated protein kinase kinase kinase 13)
- ELOVL4 (ELOVL fatty acid elongase 4)
- ST3GAL5 (ST3 beta-galactoside alpha-2,3-sialyltransferase 5)
- STOM (stomatin)
- DUSP1 (dual specificity phosphatase 1)
- PLPPR4 (phospholipid phosphatase related 4)
- BAMBI (BMP and activin membrane bound inhibitor)
- EPHB3 (EPH receptor B3)
- CA5B (carbonic anhydrase 5B)
- CORO1A (coronin 1A)
- DUSP10 (dual specificity phosphatase 10)
- RGS4 (regulator of G protein signaling 4)
- TOM1L2 (target of myb1 like 2 membrane trafficking protein)
- CCN1 (cellular communication network factor 1)
- SLC30A1 (solute carrier family 30 member 1)
- INSIG1 (insulin induced gene 1)

Decreased expression (100):
ACTMAP, ADNP, ARHGEF10L, ARHGEF16, ARSJ, ASPSCR1, BCAR3, C1orf56, CAND2, CASD1, CBR3, CDK5RAP2, CLCF1, CLN6, CPEB1, CTCF, CUL1, CYP27A1, DBF4B, DDX6, DEAF1, DEPDC1, DHX35, EXOSC10, FAAP24,
FAIM, FAM53B, FJX1, FOSL1, FOXA1, FST, GMEB1, GTF2I, GTF2IRD1, GUCY1A1, HAS2, HMGA2, IFIT2, IFIT3, IL17RB, IL4R, IL7R, INHBB, ITPKB, KAT6B, KEAP1, KLHL3, LANCL2, LIF, LMNB1,
LPAR1, LRFN4, LRP3, LRRC41, MACROH2A2, MCM9, MED24, MEPCE, MTA2, NDP, NFKB1, NME6, NMI, NNMT, NOD1, NRIP1, PALMD, PARP12, PGGT1B, PLK1, PLPP3, PPAN, PPRC1, RBM23, RIN2,
SERPINH1, SIM2, SMG9, SNRNP35, SPHK1, SRSF4, ST6GALNAC2, SUV39H1, TARBP2, TFAP4, TRIB3, TRPM2, TUBGCP3, UNKL, VEGFC, ZBED1, ZC3H4, ZFP69B, ZMYM3, ZNF165, ZNF239, ZNF248, ZNF33B, ZNF787, ZNF804A

Gene set: vorinostat-4444
